Organism: Homo sapiens
Source: Harmonizome dataset Tahoe Therapeutics Tahoe 100M Perturbation Atlas
Set type: drug perturbation
Association: gene-drug perturbation associations by differential expression of gene following drug perturbation
Measurement: gene expression by RNA-seq

Increased expression (100):
FTH1 VEGFA HSP90AB1 BHLHE40 ARRDC3 EEF2 ADM SPARC MYH9 NAMPT NPM1 CADM1 PTMA HILPDA IGFBP3 DDIT4 PPP1R15A CSF1 XPO1 TMSB4X B2M PPME1 MT2A PCBP2 FTL
RPS2 KHDRBS3 RACK1 RPL3 HNRNPDL YBX1 RPS12 SQLE UBA6 RPS3 HNRNPA1 CXCL3 HSP90AA1 FBXO32 FDFT1 RYBP SFTPA2 ZNF292 P4HA1 HMGCS1 UBR5 ACSL3 INPP4B SCD NFE2L1
SLC2A1 MSMO1 CTSB PDIA6 RNF150 FOSL1 UGCG QKI INSIG2 SDF4 INSIG1 CCNG2 RAB8B DYRK1A ADAM17 GADD45B FXR1 G0S2 TLN1 STC2 HDGF AHDC1 ATF4 TNS1 EEF1A1
GPRC5A BNIP3 ETS1 RIOK3 PPP1R18 GRID1 HPS3 HMGB2 MXI1 YWHAQ HOOK2 SNX3 TNIP1 FAR1 ZFP36L1 RBPJ KTN1 ANKRD33B CCNL1 ATP1A4 USP3 RPS18 CYP51A1 WSB1 EIF1

Decreased expression (100):
- FN1 (fibronectin 1)
- GAPDH (glyceraldehyde-3-phosphate dehydrogenase)
- EXT1 (exostosin glycosyltransferase 1)
- COL1A1 (collagen type I alpha 1 chain)
- PSD3 (pleckstrin and Sec7 domain containing 3)
- CD44 (CD44 molecule (IN blood group))
- CDH13 (cadherin 13)
- COL6A3 (collagen type VI alpha 3 chain)
- ZBTB20 (zinc finger and BTB domain containing 20)
- GLIS3 (GLIS family zinc finger 3)
- ASPH (aspartate beta-hydroxylase)
- HMGA2 (high mobility group AT-hook 2)
- FNDC3B (fibronectin type III domain containing 3B)
- DPYD (dihydropyrimidine dehydrogenase)
- COL1A2 (collagen type I alpha 2 chain)
- FBN1 (fibrillin 1)
- WWTR1 (WW domain containing transcription regulator 1)
- SEMA5A (semaphorin 5A)
- VIM (vimentin)
- NKAIN3 (sodium/potassium transporting ATPase interacting 3)
- VCL (vinculin)
- LTBP1 (latent transforming growth factor beta binding protein 1)
- TRPS1 (transcriptional repressor GATA binding 1)
- PLOD2 (procollagen-lysine,2-oxoglutarate 5-dioxygenase 2)
- TGFBI (transforming growth factor beta induced)
- TFPI (tissue factor pathway inhibitor)
- DCBLD2 (discoidin, CUB and LCCL domain containing 2)
- MBNL1 (muscleblind like splicing regulator 1)
- TIMP3 (TIMP metallopeptidase inhibitor 3)
- ITGA2 (integrin subunit alpha 2)
- OSMR (oncostatin M receptor)
- IL6ST (interleukin 6 cytokine family signal transducer)
- VPS13B (vacuolar protein sorting 13 homolog B)
- LPP (LIM domain containing preferred translocation partner in lipoma)
- ALCAM (activated leukocyte cell adhesion molecule)
- ACTG1 (actin gamma 1)
- HSPA5 (heat shock protein family A (Hsp70) member 5)
- TPM4 (tropomyosin 4)
- CALD1 (caldesmon 1)
- DST (dystonin)
- SMYD3 (SET and MYND domain containing 3)
- PDE4D (phosphodiesterase 4D)
- PALLD (palladin, cytoskeletal associated protein)
- ATXN1 (ataxin 1)
- PDLIM5 (PDZ and LIM domain 5)
- VCAN (versican)
- SLC4A7 (solute carrier family 4 member 7)
- CNTN5 (contactin 5)
- NALF1 (NALCN channel auxiliary factor 1)
- NAV1 (neuron navigator 1)
- MAP1B (microtubule associated protein 1B)
- PTK2 (protein tyrosine kinase 2)
- RBMS3 (RNA binding motif single stranded interacting protein 3)
- PARP14 (poly(ADP-ribose) polymerase family member 14)
- F3 (coagulation factor III, tissue factor)
- LAMC1 (laminin subunit gamma 1)
- TMSB10 (thymosin beta 10)
- PAPPA (pappalysin 1)
- MAML2 (mastermind like transcriptional coactivator 2)
- ECE1 (endothelin converting enzyme 1)
- PDE3A (phosphodiesterase 3A)
- ZSWIM6 (zinc finger SWIM-type containing 6)
- LDHA (lactate dehydrogenase A)
- NRP1 (neuropilin 1)
- ADAMTS6 (ADAM metallopeptidase with thrombospondin type 1 motif 6)
- MICAL2 (microtubule associated monooxygenase, calponin and LIM domain containing 2)
- AHNAK (AHNAK nucleoprotein)
- ST3GAL1 (ST3 beta-galactoside alpha-2,3-sialyltransferase 1)
- LOXL2 (lysyl oxidase like 2)
- ANTXR2 (ANTXR cell adhesion molecule 2)
- RRBP1 (ribosome binding protein 1)
- ZFAND3 (zinc finger AN1-type containing 3)
- RIGI (RNA sensor RIG-I)
- GOLGB1 (golgin B1)
- ZFPM2 (zinc finger protein, FOG family member 2)
- AGAP1 (ArfGAP with GTPase domain, ankyrin repeat and PH domain 1)
- SVIL (supervillin)
- LOX (lysyl oxidase)
- CLIC4 (CLIC family member 4)
- SDC2 (syndecan 2)
- ZBTB38 (zinc finger and BTB domain containing 38)
- PDE10A (phosphodiesterase 10A)
- MAGI2 (membrane associated guanylate kinase, WW and PDZ domain containing 2)
- ASAP1 (ArfGAP with SH3 domain, ankyrin repeat and PH domain 1)
- EBF1 (EBF transcription factor 1)
- MAP4K4 (mitogen-activated protein kinase kinase kinase kinase 4)
- STC1 (stanniocalcin 1)
- PRELID2 (PRELI domain containing 2)
- HLA-B (major histocompatibility complex, class I, B)
- CPQ (carboxypeptidase Q)
- FRMD4A (FERM domain containing 4A)
- ADAM12 (ADAM metallopeptidase domain 12)
- EGR1 (early growth response 1)
- FER (FER tyrosine kinase)
- LOC112694756 (uncharaterized LOC112694756)
- ZNF644 (zinc finger protein 644)
- EIF4G3 (eukaryotic translation initiation factor 4 gamma 3)
- MARCKS (myristoylated alanine rich protein kinase C substrate)
- DLG1 (discs large MAGUK scaffold protein 1)
- MAP4 (microtubule associated protein 4)

Gene set: Osimertinib (mesylate)_HS-578T
Osimertinib (mesylate) perturbation in HS-578T cell line (Tahoe Therapeutics)
